Gene set: chlorprothixene-1272
Species: Homo sapiens
Database: Enrichr library Old CMAP
Set type: genes differentially expressed after treatment with a drug or compound
Resource: http://www.broadinstitute.org/cmap/

Up-regulated or higher (100):
- CHST8 (carbohydrate sulfotransferase 8)
- RHOT2 (ras homolog family member T2)
- CELF1 (CUGBP Elav-like family member 1)
- INO80D (INO80 complex subunit D)
- ZNF473 (zinc finger protein 473)
- MEF2D (myocyte enhancer factor 2D)
- TFAM (transcription factor A, mitochondrial)
- RBKS (ribokinase)
- FZD7 (frizzled class receptor 7)
- MGAT2 (alpha-1,6-mannosyl-glycoprotein 2-beta-N-acetylglucosaminyltransferase)
- MYO1E (myosin IE)
- OASL (2'-5'-oligoadenylate synthetase like)
- ASPSCR1 (ASPSCR1 tether for SLC2A4, UBX domain containing)
- CASP2 (caspase 2)
- GNAO1 (G protein subunit alpha o1)
- KIR2DS1 (killer cell immunoglobulin like receptor, two Ig domains and short cytoplasmic tail 1)
- DGCR11 (DiGeorge syndrome critical region gene 11)
- ERP44 (endoplasmic reticulum protein 44)
- TYW2 (tRNA wybutosine-synthesizing protein 2)
- TCF3 (transcription factor 3)
- CMAHP (cytidine monophospho-N-acetylneuraminic acid hydroxylase, pseudogene)
- CLCN7 (Cl-/H+ antiporter 7)
- PPM1E (protein phosphatase, Mg2+/Mn2+ dependent 1E)
- MINDY3 (MINDY lysine 48 deubiquitinase 3)
- GPR27 (G protein-coupled receptor 27)
- BMP1 (bone morphogenetic protein 1)
- HSPA1L (heat shock protein family A (Hsp70) member 1 like)
- F13A1 (coagulation factor XIII A chain)
- SPAG4 (sperm associated antigen 4)
- GTSE1 (G2 and S-phase expressed 1)
- FOXO4 (forkhead box O4)
- SLC7A1 (solute carrier family 7 member 1)
- MSH6 (mutS homolog 6)
- NCOA1 (nuclear receptor coactivator 1)
- ZNF510 (zinc finger protein 510)
- LRRC8B (leucine rich repeat containing 8 VRAC subunit B)
- PLK3 (polo like kinase 3)
- ZCCHC14 (zinc finger CCHC-type containing 14)
- PHC1 (polyhomeotic homolog 1)
- CAPN3 (calpain 3)
- RAB23 (RAB23, member RAS oncogene family)
- C9ORF38
- MAP3K8 (mitogen-activated protein kinase kinase kinase 8)
- DNAH3 (dynein axonemal heavy chain 3)
- PATZ1 (POZ/BTB and AT hook containing zinc finger 1)
- ZNF783 (zinc finger protein 783)
- ZER1 (zyg-11 related cell cycle regulator)
- SLC11A2 (solute carrier family 11 member 2)
- ZEB1 (zinc finger E-box binding homeobox 1)
- TPD52 (tumor protein D52)
- INO80B (INO80 complex subunit B)
- RNF39 (ring finger protein 39)
- SIK3 (SIK family kinase 3)
- ATP1B1 (ATPase Na+/K+ transporting subunit beta 1)
- EIF2S2 (eukaryotic translation initiation factor 2 subunit beta)
- APBB2 (amyloid beta precursor protein binding family B member 2)
- CNR2 (cannabinoid receptor 2)
- CLCN4 (Cl-/H+ antiporter 4)
- SIRT5 (sirtuin 5)
- SFI1 (SFI1 centrin binding protein)
- TPR (translocated promoter region, nuclear basket protein)
- SIGLEC7 (sialic acid binding Ig like lectin 7)
- AHNAK (AHNAK nucleoprotein)
- MTUS1 (microtubule associated scaffold protein 1)
- RAB6A (RAB6A, member RAS oncogene family)
- RC3H2 (ring finger and CCCH-type domains 2)
- LRP2 (LDL receptor related protein 2)
- HTATIP2 (HIV-1 Tat interactive protein 2)
- PTAFR (platelet activating factor receptor)
- ATP11A (ATPase phospholipid transporting 11A)
- HIF1AN (hypoxia inducible factor 1 subunit alpha inhibitor)
- GFUS (GDP-L-fucose synthase)
- HMGA1 (high mobility group AT-hook 1)
- HIVEP2 (HIVEP zinc finger 2)
- WDR33 (WD repeat domain 33)
- TJAP1 (tight junction associated protein 1)
- PRDM1 (PR/SET domain 1)
- HCFC1R1 (host cell factor C1 regulator 1)
- GEM (GTP binding protein overexpressed in skeletal muscle)
- TNFRSF21 (TNF receptor superfamily member 21)
- YKT6 (YKT6 vesicular SNARE protein)
- PPARD (peroxisome proliferator activated receptor delta)
- ZFYVE16 (zinc finger FYVE-type containing 16)
- ADAM17 (ADAM metallopeptidase domain 17)
- AVL9 (AVL9 cell migration associated)
- NRP1 (neuropilin 1)
- ATP6V0E1 (ATPase H+ transporting V0 subunit e1)
- RTL10 (retrotransposon Gag like 10)
- DACH1 (dachshund family transcription factor 1)
- CBL (Cbl proto-oncogene)
- PMS2P2 (PMS1 homolog 2, mismatch repair system component pseudogene 2)
- SPN (sialophorin)
- SBF1 (SET binding factor 1)
- EXD3 (exonuclease 3'-5' domain containing 3)
- ELMO2 (engulfment and cell motility 2)
- BMPR1A (bone morphogenetic protein receptor type 1A)
- SMYD2 (SET and MYND domain containing 2)
- SNRPN (small nuclear ribonucleoprotein polypeptide N)
- RPL7 (ribosomal protein L7)
- RIN3 (Ras and Rab interactor 3)

Down-regulated or lower (100):
ABHD11, ABHD4, ACVR2B, ANTKMT, ARHGEF10L, ARRB2, ASB13, ATP6V0E2, BACE1, BPI, C5, CBR1, CD3D, CEL, CFP, CHKB, CLASP1, CRADD, CUL9, CWC25, DEAF1, DGLUCY, DHRS9, DPAGT1, EEF1A2,
EGR2, EMD, ERN2, FAAP24, FCGRT, FKBP14, FOSB, GALNS, GAMT, GGTLC1, GNL1, IFITM3, IGFLR1, ITPKB, KAT2A, KDM5C, KIF20A, KLHL26, KPTN, L2HGDH, LMBR1L, LMNB1, LZTR1, MAP4K2, MAPKBP1,
MGAT4A, MICALL2, MMP2, MRPL28, MRPS34, N4BP2L2-IT2, NABP2, NDE1, NDUFAF7, NRGN, NSMF, ODF2, OSGEPL1, PALS2, PAQR6, PBX3, PLA2G12A, POLH, POMT1, PPFIA4, PSRC1, RHBDF1, RHOBTB2, RPAP1, RPP38,
SCAI, SCAMP4, SEC31B, SEMA4D, SGTA, SLC25A20, SLC44A1, SPATS2, SREBF1, SREK1IP1, STON1, SUPT5H, TAF15, TBC1D10B, TKFC, TLN1, TMEM177, TMEM62, TNF, TTC33, TUBA3C, ZBTB48, ZNF223, ZNF767P, ZNF862
